Set: Expression In Quadriceps Muscle Of HSALR 20B Myotonic Dystrophy Mice (MOE430A Array) GSE14691
Species: Mus musculus
Database: Enrichr library HDSigDB Mouse 2021
Study: GSE14691
Set type: gene signatures collected for Huntington's disease research
Resource: https://www.hdinhd.org/

Genes (1115):
Tspan14, Cmbl, Vps37a, Scrn3, Fam89b, Pdlim7, Zxdc, Tm4sf1, Ubr1, Nphp3, Rbl2, C2cd2, Prpf40a, Eng, Wsb2, Cdipt, Mustn1, Plcb4, Ccnk, Gabbr1, Magix, Tspan17, Prkci, Ube4a, Grb2,
Trip4, Hcfc1r1, Cept1, Naa15, Ide, Dynll1, Acss1, Itgav, Tmem37, Hr, Rpl36al, Tceal3, Hspb3, Ormdl3, Eef2k, Gga2, Gnptab, Usp45, Celf1, Tpm1, Rxrg, Hs6st2, Mr1, Slc28a2b, Xdh,
Mccc1, Slc24a3, Cd74, Atg101, Tirap, Asrgl1, St3gal2, Calcrl, Zap70, Fam131a, Morc4, Adm, Gprc5c, Amotl2, Ghr, Elmod3, N4bp2l1, Kmt5a, Smad2, Mylip, Nacc2, Rasgrp2, Speg, Fos, Plekhb1,
Itsn1, Xrcc5, Tmem62, Pmepa1, Sdc2, Oga, Ppp3cc, Clec14a, Cacfd1, Aebp1, Ptprd, Erbb3, Polb, Pdgfb, Pcbp2, Lats2, Sesn1, Sike1, Mrps34, Ptp4a1, Flnb, Alox5ap, Adcy9, Mob1b, G3bp1,
Serpinf1, Ckap4, Znrf2, Lactb2, Sema7a, Nrbf2, Kcnc1, Cstf2, Metrn, Ran, Tnfrsf19, Elk3, Ptpmt1, Gpr155, Cops2, Slc1a5, Kcnc4, Nxn, Itfg1, Dab2, Lamb1, Pnp, Ywhaq, Tst, Mib1,
Prelp, Ptk2, Gpc4, Cbx3, Ptpn2, Rom1, Mapkap1, Jpt1, Dtna, Wnt4, Shank3, Ucp3, Plp1, Ubr3, Capzb, Tspan13, Lrrc3b, Eif4e, Tcf15, Myo1c, Iffo1, Nsa2, Mgll, Tcf25, Cib2,
Emc10, Wif1, Nudt6, Txnl1, Mtss1, Tmem19, Slc38a4, Tlr4, Rad21, Mtdh, B3gnt2, Ice1, Kera, Serp1, Tmem234, Atp1b2, Rassf3, Fbln5, Wdr13, Podxl, Rhobtb2, Lin7c, Sf3b2, Cfd, Sspn,
Tgoln2, Ube3a, Camk2d, Rhbdd1, Ldb3, Ostf1, Tceal8, H2ac20, Cpeb1, Rsrc1, Gsr, Vamp1, Crym, Dusp26, Psmd5, Apoe, Aldh9a1, Plp2, Plin5, Col22a1, Kank3, Cd36, Rgs5, Lrp4, Macrod2,
Slc37a4, Gadd45b, Tiam1, Niban1, Parp16, Pde4b, Sh3bgrl, Homer1, Eif2s2, Lmbrd1, Cep89, Kansl1, Evc, Ubl4a, Gart, Kcna7, Lta4h, Nr2f2, Odc1, Amot, Mmp2, St3gal5, Sel1l, F3, Hsd3b7,
Evi2a, Tinagl1, Itgb5, Crot, Rnf114, Tmed10, Usp14, Mecr, Grem2, Nip7, Itprid2, Irf5, Tmem100, Ahr, Ppp1r1a, Dkk3, Ogfrl1, Sap30, Hspb7, Slc15a4, Enah, Atp2a2, Gpatch4, Pkdcc, Tnfaip2,
Stau2, Sema3c, Rmdn1, Panx1, F2r, Vegfd, Noct, Hnrnpa2b1, Mapk9, Calm1, Pdxp, Son, H4c6, Qsox1, Pcsk6, Tmem158, Scpep1, Pex11a, Retreg1, Pcm1, Snx10, Ddx39a, Bpnt2, Camk2b, Tia1,
Mmd, Cox19, Zfhx4, Syncrip, Tomm20, Ubfd1, Ap1s2, Chst1, Gbp7, Dph5, Isoc1, Hfe, Nkain1, Dcph1, Arpp21, Dedd, Uso1, Hagh, Kcnab1, Mrps5, Cav3, Timp3, Kctd12, Med9, Cdc50a,
Rev3l, Nfe2l1, Ankrd28, Prxl2a, Arl4a, Atxn7l1, Phlda3, Dusp7, Actr10, Lbr, Hipk2, Rps6kb1, Ddit4l, Tmcc3, Prkg1, Yipf7, Manf, Anapc15-ps, Rab40b, Atxn2, Cdkn1b, Ift122, Zyg11b, Ctsb, Sln,
Ak3, Echdc1, Nmt2, Pik3r1, Ccnq, Spcs2, Fundc2, Fundc1, Gmfb, Mef2a, Pthlh, Exoc6, Col14a1, Dnaja4, Minpp1, Sod2, Znfx1, Elavl1, Tmem128, Kif2a, Fbxw5, Actr1b, Dlat, Myl4, Actn4,
Acp5, Macf1, Rps6ka3, Tardbp, Sacs, Btbd3, Galnt7, Zbtb7a, Fam3c, Spsb1, Acox1, Vtn, Rnf123, Dgkz, Ube2j1, Tmem135, Ube2i, Enpp5, Angptl2, Hacd1, Serpine1, Chodl, Itga5, Slit3, Aurka,
Blmh, Atmin, Arsa, Sec31a, Lnx2, Srgn, Jak1, Marcks, Adamtsl5, Pde6d, Ak4, Tasp1, Clk3, Cxcl12, Pla2g7, Smad3, Aebp2, Mbp, Dock9, Sub1, Aqp7, Nfatc2, Smc5, Popdc1, Ttll1,
Mtap, Ap3b1, Dnajc27, Ctnnbl1, H2az1, Qser1, Stard10, Angptl4, Rnf146, Cfap36, Phka1, Sptssa, Wfdc1, Alad, Kcnk2, Septin11, Vps35l, Ebpl, Sync, Shmt1, Mmab, Ccdc136, Slc2a3, Trip12, Cebpa,
Pigq, Icam2, Nr2f6, Zfhx3, Npr2, Mcam, Kcnb1, Smox, Crebbp, Polr3e, Hif3a, Arfgap2, Plekho1, Uvrag, Nus1, Pacs2, Lrrn1, Ctsc, Usp34, Wrap73, Art5, Steap4, Gpx3, Col4a5, H3c13,
Pigo, Tmem123, Pdcd6ip, Trim7, Eogt, Prkcq, Mmut, Chrna1, Tmem50b, Serinc3, Nectin3, Alg3, Rhpn2, Fbp2, Ccdc85a, Trib2, Phtf2, Ttc7b, Spag7, Nid1, Prkce, Col7a1, Sh3bgrl3, Coprs, Cep350,
Cadm1, Lrrc20, Lgals3, Gnpnat1, Nudt16, Mau2, Gbp11, Xbp1, Six2, Cab39l, Cp, Nlk, Mylk, Clta, Slc25a30, Nin, Opn1mw, Stxbp4, Gbp2b, Ggta1, Ostc, Cldn5, Gpd1, Notch3, Aldh1a7,
Tec, Mrps35, Myh11, Slc38a3, Clu, S1pr1, Psmc6, Snrpd3, Dicer1, Gys1, Tmem109, Ncoa4, Acad11, Mpz, Aak1, Cdkl2, Kpna4, Grina, Arhgap24, Atp6v1b2, Tmem71, Rxra, Nabp1, Ppat, Diaph1,
Spg11, Mrps12, Med20, Cd276, Dcun1d1, Gpcpd1, Polr1d, Ptov1, Fbl, Rock2, Ier3, Cflar, Prkag2, Cenpv, Bmp1, Lmcd1, Npl, Ncoa1, Nrp1, Psmf1, Il1r1, Smc6, Eif4ebp2, Bgn, Rbp7,
Scara5, Arhgap5, Dapk2, Tapbp, Hspa4, Sparc, Phf20l1, Il18, Slco5a1, Ndrg1, Arl6ip5, Uckl1, Tdrp, Tmod3, Tln1, Celf2, Tceal5, Cyp2e1, Snx6, Dcun1d5, Slc25a36, Ccnd2, Yy1, Rnf11, St6galnac4,
Sf1, Fam43a, Csf1, Mios, Arap3, Aplp2, Arl3, Rab11fip5, Fbxl14, Lasp1, Mef2c, Itgb6, Ssx2ip, Atp8a1, Atp1b4, Ergic1, Krabd3, Leprotl1, Ramp1, Bex1, Pdlim5, Nol3, Otub2, Grb10, Hspb8,
Top1, Mid1ip1, Cog6, Abhd17c, Gpt2, Ddhd2, Mknk2, Nes, Ltbp3, Nr3c1, Ptger3, Cdc42, Chst15, Ccn3, Tmem38b, Fbln1, Slc43a3, Anapc1, Sra1, Eid1, Slc16a3, Fgl2, Slc25a42, Pkp4, Ankrd10,
Tiam2, Inpp4a, Thbs4, Ncam1, Smoc2, Cad, Actn1, Ebf1, Eloc, Crim1, Ppp3r1, Ercc6l2, Klhdc3, Hspa2, Lama4, Kcnj8, Thumpd3, Sbk1, Nr1h2, Ebf3, Ccne2, Grb14, Myl9, Nsmf, Pkig,
Hnrnpdl, Pgs1, Dbndd2, Pdrg1, Acot10, Tbl1x, Gng12, Syne1, Ripor2, Mtarc2, Sh3d19, Thbd, Med22, Uhmk1, Igfbp5, Chad, Adi1, Slc47a1, Sec63, Chpt1, Utp6, Camk1d, Irx3, Casp12, Tmem183a,
Plekha1, Yap1, Smyd1, Cyb5r3, Haus2, Bdh1, Armh4, Aftph, Cntnap2, Reep1, Mtfr1, Orc3, Ash2l, Tafa5, Ltbp1, Kif1c, Palmd, Nap1l1, Timm10, Map4, Vldlr, Gid4, Idh3a, Polk, Lancl1,
Caskin2, Gca, Napb, Vps37c, Gpr146, Me1, Gstm4, Parp3, Nop16, Gspt1, Rarres2, Bace1, Ormdl1, Hoxc6, Neu2, Ldhb, Odf2, Ino80, Timp4, Akirin1, Anxa11, Btg1, Hoxc8, Rnf115, Arpp19,
Mpp1, Cdkn1a, Rnd3, Cyfip1, Trim35, Ehd2, Cyb5a, Slc25a51, Ogn, Map1b, Ahnak, Rala, Eno1b, Il6st, Klf3, Klf5, Itpr1, Prkcz, Rbfox2, Mbd1, Cat, Adipoq, Tmem267, Slc41a3, Crhr2,
Lpin1, Tubb6, Pibf1, St7l, Adamts1, Tpp1, Myh3, Mllt11, Flnc, Epn2, Plekhb2, Dnajc18, Rpe, Uchl1, Pak1, Npr3, Cnot7, Pcmt1, Flt1, Hspa1l, Pigx, Plaat3, Mlxipl, Mgst1, Scp2,
Nab2, Kif11, Prkcd, Ttf1, Lox, Strn4, Tjap1, Kcmf1, Sash1, Phykpl, Cpne2, Atp8a2, Tle1, Styx, Gdpd5, Dnajb2, Ccnl2, Trim47, Gpd2, Txnip, Zdhhc4, Ppp4r2, Hsd17b4, Plagl1, Timm17a,
Tmbim1, Hbp1, Scube2, Prepl, Calml4, Tmed5, Abcg2, Brap, Tradd, Mkln1, Atf7ip, Slc35f5, Slc15a5, C3, Ankrd33b, Serbp1, Pcmtd1, Dennd4c, Crip3, Gnai1, Mapkapk5, Chrnb1, Pja1, Gprc5b, Sptan1,
Usp9x, Spa17, Gdap1, Tle4, Dmpk, Ccn2, Rrad, Cetn3, Epb41, Ddit3, Tead4, Srsf6, Procr, H6pd, Lmod2, Cidec, Ppargc1b, Sncg, Reep5, Cep19, Acvr2a, Itsn2, Tgfb3, Clcn1, App,
Hoxa10, Mindy1, Scarb1, Synrg, Cpd, Pltp, Pdxdc1, Popdc3, Gna12, Matr3, Tzmp1, Myh1, Srpk3, Tesk1, Pde4a, Tppp3, Tspan12, Jun, Ccdc50, Smc4, Arhgef12, Ntrk2, Rras, Psd3, Chp1,
Fabp4, Gimap6, Igbp1, Cish, Ank3, Sat1, Nav2, Parp6, Wipi1, Lmo7, Tpsb2, Myo5a, Ube2d3, Hnrnpa1, Elovl5, Tns2, Smtnl1, Narf, Bnip3l, Lims1, Rasa1, Cacng1, Tecpr1, Lmna, Gstm7,
Cbr1, Agtpbp1, Sgcg, Pfkfb3, Atp6v0a1, Ndrg3, Ints6, Aopep, Tmcc2, Hmg20a, Snhg8, Sox17, Ucp2, Abcb4, Itgb1, Gpatch8, Sav1, Actc1, Pcyox1, Nt5c, Cmtm6, Dnajc7, Ppic, Fads1, Igf1,
Tek, Rbpms, Apcdd1, Sgip1, Fahd1, Golga3, Aig1, Lpl, Akap12, Cbfb, Srebf1, Sort1, Wtap, Peg3, Apod, Sms, Lin9, Eny2, Tagln, Rusc1, Macir, Prkacb, Calu, Mettl21a, Plekha2,
Tmpo, Htra1, Pde7a, Lims2, Laptm4b, Adhfe1, Vma21, Asb12, Cdh5, Plin4, Itm2c, Jade1, Crebrf, Kif22, Pla2g6, Lrg1, Map3k7, Dram1, Dnajc3, Zfand3, Coasy, Mnat1, H4c14, Flywch1, Atp9a,
Fntb, Hacd3, Acyp1, Pcbp4, Lrp6, Atp13a3, H2ac19, Camk2a, Tnfrsf12a, Fkbp11, Cxcl14, Retsat, Lipe, Snap47, Cpsf1, Vasp, Ankrd44, Trdn, Dusp1, Pde8a, Dnajc14, Hlf, Cdh4, Glg1, Asph,
Psmd4, Foxo3, Ppp1r7, Dtymk, Fhod3, P4ha2, Rab21, Slc35a5, Lmo4, Med12, Gng2, Rhoj, Robo4, Gstz1, Strbp, Amd1, Eif4e3, Calm3, Plpp3, Nudt4, Aqp4, Tmem143, St8sia5, Gucy1b1, Dlgap4,
Ccpg1, Mtx2, Ddx5, Chm, Ebf2, Azin1, Pecam1, Tbc1d1, Ergic2, Brix1, Ptx3, Vamp7, Ramp2, Nfic, B2m, Abcc5, Schip1, Cd82, Anxa4, Golga4, Glce, Fip1l1, Cav2, Meg3, Prrc1,
Rflnb, Eif4e2, Ulk1, Map2k3, S100a4, Zwint, Pi16, Iqsec1, Hsd17b12, Nolc1, Il15, Lztfl1, Cited1, Cdkn2c, Kcnq5, Klf9, Enox2, Anxa3, Cst6, Slc35d1, Ivns1abp, Retn, Ggps1, Pds5a, Cald1,
Mybph, Lifr, Wwtr1, Atp6v1a, Tmem209, Cd274, Igfbp4, Ccndbp1, Tnfrsf21, Mvb12b, Cast, Mvp, Rrp12, Selenos, Sh3kbp1, Ppm1b, Edem1, Cavin2, Nploc4, Orc4, Ighm, Epb41l2, Lyrm2, Pomp, Ets1,
Socs5, Hsd17b11, Lgals9, Gpr137b, Abca1, Lancl2, Frzb, Traf3, Tcim, Slc25a17, Dis3, Adgrl4, Pacsin3, Chac1, Cdkal1
